BRD-K85456301
Homo sapiens, Harmonizome dataset LINCS L1000 CMAP Chemical Perturbation Consensus Signatures

Set type: small molecule perturbation
Association: gene-small molecule associations by differential expression of gene following small molecule perturbation
Measurement: gene expression by L1000 assay

Increased expression (254):
PSMG1, CTTN, BCAT1, UBASH3A, HTR1E, AZIN1, ERO1A, HDGFL3, SLC39A9, RNF19A, SNAPC3, SYNJ2, E2F5, EXOC5, MAP3K2, CHM, ANKRD1, ECHDC1, PDP1, PDK4, ZNF37BP, ETS2, SDC2, PREPL, CNIH1,
TRAM1, GLTP, PTBP3, SAV1, ZZZ3, RPRD1A, KCNJ8, EPB41L4B, RIOX2, MARCHF7, UBE2E1, SMAD4, PAWR, EHF, COL8A1, POLR1F, SNAPC1, ZNF430, KPNA5, SS18, NR6A1, BID, RTRAF, SCAMP1, GNA13,
ZNF43, ABCA11P, IDH3A, AGPS, DEPTOR, SMG1, RUFY3, HK2, ITCH, CRYZ, CYP20A1, TMOD3, BMAL2, ZNF443, EBAG9, DGKI, ITPR1, REPS1, AP1S1, EXD2, SMAD5, PTPN3, SLC6A6, DMAC2L, REEP5,
ORC2, GFPT1, NOS1AP, CSF2RA, TFB1M, HIPK3, RPE, ZNF85, PRMT3, EEA1, CRCP, LZTS3, NMD3, HACD3, CATSPERB, FERMT1, TNFSF15, PALS1, ADGRF1, DARS1, CREBZF, KPNA4, PPARA, ADPRM, RNF170,
YAP1, UBE2V2, TSPAN6, ELAC1, CGREF1, VAMP7, CAPN7, PSMA3, DNAJC10, PDCD6IP, ZMYND11, BPNT2, TREM1, ATG16L1, GSTP1, IPO7, TARS1, COL11A1, CORO1C, TMED10, TSEN2, TBC1D8B, ACTR2, ACP1, NR1D2,
SNX24, FEV, RFTN1, MYO1B, CPVL, CNOT7, MAPKAP1, BDH1, GPHN, UBA6, CAB39L, ZC2HC1A, DCLRE1C, VPS26C, LTBP2, B3GALNT1, RAB14, NUBPL, CREB1, NDC1, STAG3, DLG1, GRAMD2B, CTNNAL1, CEPT1,
LYRM2, MARCHF5, CAMKMT, LMAN1, CSNK1G3, RPAP2, PMS2P3, BACE1, TUBGCP4, BICD1, CANX, POLR2K, RNFT1, ERH, OXTR, RPS6KA3, MMACHC, RNF138, ENC1, NTM, CAMSAP1, PTCD2, CYB5R4, KTN1, ADAM17,
IPO5, EML4, RCHY1, COL10A1, NEAT1, CCDC6, SLC35E1, CCNB1IP1, LIG4, MAP4K5, EIF2S3, RBM47, LOX, ZNF277, PPP3CA, NUDT21, AOPEP, FZD3, LYPLA1, ARL8B, ELK4, SLC31A2, NSUN6, NPIPB3, ID2,
PRPF4, SLIRP, ELP3, MORC4, DLAT, MOBP, TSPAN31, VPS13D, ZNF669, ESRP1, HPRT1, POLG, ABI2, RXYLT1, TLR5, ASH1L, APH1A, MLLT10, AGL, IKZF5, ITGB1BP1, SSR1, RDX, OLR1, PLIN3,
TRIM23, LNPEP, CAPG, CYP11B2, B3GNT2, ATG5, PPP4R3A, FOSL2, IRS1, ZNF286A, MFN1, BZW1, SUGCT, MED6, AP1AR, MRE11, SRSF1, MGAT2, RFX7, STAT1, ZFYVE21, L3MBTL1, RPS25, FOXC1, PEX3,
PUM2, MAP2K1, TMEM135, SCN3B

Decreased expression (215):
HBZ, CADM3, RASIP1, UBE2L6, FEZ1, HBBP1, SRGAP3, FXYD1, MAP3K7, KLHDC10, DVL2, MAST1, GATA1, LTBP4, CRABP2, AGPAT1, RAMP2, GLYAT, GYPE, GSTK1, TNFRSF25, SPCS3, SNRPA, TUBB1, CLTCL1,
NUCB1, ATP5IF1, ITGAL, RCVRN, ADGRA2, GNAL, KLF1, SECTM1, SOCS2, SPSB3, GSK3A, ADM2, PLA2G2E, USP48, TROAP, CLASP1, ECI1, B3GAT3, LAMC3, NEUROD2, DMPK, PODXL2, HTATSF1, TMEM35A, TFAP2A,
E4F1, S100A8, GMPR, ERCC5, SPON2, CCHCR1, YIPF3, ELAC2, ATN1, NPRL3, GRM4, SMTN, ADD1, SDC3, RHOT2, WRAP53, SYNGR4, ZAP70, F10, B3GALT4, MMP1, BSCL2, GNRH2, PITPNM3, PIM2,
BTG4, ECE2, RAB26, COL13A1, SYNGR1, PRR5, ACTR1A, IRF2, BCL2L10, CDH7, MYO1F, LARP4, IFITM1, ADGRL1, NCDN, YWHAH-AS1, SERPIND1, COL6A2, IL12RB2, SLCO4C1, TAF5, KCNH2, NAA60, CASP1, CDC25C,
MYL4, TMEM39B, FKBPL, NKG7, PALM, CPNE7, IL33R, HLA-G, TMEM222, MIIP, GALR3, ATP1A2, TMT1A, GALR2, MOGS, SERINC3, DRD5, UBE2L3, CIT, OR2J2, PBX1, ECH1, NFE2, BAG6, C1R,
ALDH1A2, HBQ1, PKMYT1, SLC4A3, CDK11A, SEMA4C, RERE, EZH1, ZBTB17, ALAS2, CD2BP2, ELOVL6, GPR50, ASPA, AGRP, IGFBP6, ALDH4A1, TNNI3, ZFR2, ASCC3, SMPDL3B, DNM1, SOAT2, UBE3B, ABCD1,
SLC6A8, NES, CLEC3B, ACO2, NDUFS6, ABCA7, TBX21, COL9A2, SLC22A17, FAM3A, BRS3, WNT6, AGT, TRAIP, DGCR8, TP53I11, TNKS, DRD2, SCAMP3, CPNE6, RGS11, TOMM70, NFATC4, IFI35, HAGH,
CNP, RNF187, ABLIM3, SPAM1, CBR4, MAPK8IP2, RHBDL1, UGT2A3, NHLH1, SOX13, ABHD17A, CDC45, DGKZ, DPM3, CSNK2B, VEGFD, ADAMTS8, GBA1LP, KLRF1, LOXL3, CROCC, SEZ6L, APOB, HSPA1A, PIAS4,
SPAG5, CBLN1, ROS1, SELENBP1, KDM6B, PAFAH1B1, FUT1, TMEM74B, CTSL, MICU1, ZNF467, TAPBP, HIF3A, LIPC, CCNP
